# Narlaprevir

Organism: Homo sapiens
Source: Enrichr library LINCS L1000 Chem Pert Consensus Sigs
Set type: genes differentially expressed after treatment with a drug or compound
Resource: https://maayanlab.cloud/sigcom-lincs/#/Download

Up-regulated or higher (247):
LYST, MICAL2, DCUN1D4, TUBB2A, PTGER4, ADGRA3, ANP32E, MELK, LOX, DNAJC7, WDR41, EGR2, HLA-DRA, COG7, ADARB1, SETD5, KLF10, GLUL, SQLE, GRB10, MEIS1, CD14, SLC31A1, CXCL3, TNS3,
CPA3, MS4A3, LPAR2, FBLN1, THAP12, PLCB1, PNO1, GPX2, ANXA6, YWHAQ, LMO2, CPD, KCTD20, MAPK1, KLF9, SEC24A, SLC6A6, TSPAN5, KIAA0232, UQCRFS1, ARPC5, PNMA1, FCN1, RAB5IF, NAB1,
SLC15A2, C1S, SLC9D1, MN1, DCN, ITGB2, APOC3, ALB, S100A9, PREPL, FRY, ADGRE1, MAPK6, WT1, NCOA1, SPTSSA, VCAN, NOTCH2, PCTP, SLC2A3, TMEM33, DCT, APOA2, PTX3, ENC1,
PGAM1, EGR1, IL32, MNDA, PHACTR2, PTBP3, NPIPB3, TRIM14, TBX3, ERAP2, TNFAIP3, EIF5, DLGAP5, ACTA2, ITGB1BP1, HIC2, SERBP1, DPYD, SIAH2, RNASE3, DUSP2, APOBEC3A, PFKP, MEIS2, GMFB,
CDKN1B, TNFAIP2, ACTR2, AK4, RRM2, S100A8, ADO, LDB2, MAML1, TARP, S100P, ASAP2, MXRA7, SLC39A6, CXCL10, TAP2, ATP13A3, ADAM10, FGFR3, KANK1, FAM3C, ALDH18A1, SERPINB4, ID4, USP7,
RAD51C, G3BP1, GALNT1, SOBP, E2F6, UGDH, NOTCH2NLA, CYB5A, COL4A5, NREP, KIF1B, LRRC17, DHRS2, TASOR2, P2RY2, ANPEP, KDM3A, SOX11, LAMC1, LGR5, HSD17B11, PROM1, SYT11, SLC5A6, TARBP1,
TRIM37, SMC1A, ABCD3, ATP10D, HMGCS2, ATP5F1C, GCLC, CXCL13, FGA, ATP2B4, SERPINB3, SLC14A1, CCNB1, CYP4B1, HNMT, TNFSF10, SCN3A, PBX1, CST3, NFATC4, ABCA1, NOTCH1, CCL5, BASP1, WDR82,
TIMP3, CLU, ELAVL1, TSPAN8, RALBP1, CASP2, SPRY2, SERPINB2, AUTS2, DAPK1, FABP4, TCAF1, DLK1, DICER1, LMO4, TLR4, KIF5C, STAP2, RPS5, DMXL2, TBC1D8, MARCKS, SUCLG1, DACH1, NR2F1,
PRRC1, GBP1, EYA2, PLPP3, ODC1, SERTAD2, IDE, RAD23B, CSTA, KIF20A, CP, PLAGL1, FXYD3, CDC42SE1, MSMB, TLE4, PDGFRA, LOXL2, TRAPPC3, RAB25, TENT5A, PIK3R1, SSBP2, CD69, GNA15,
MYB, ADAMDEC1, CANX, HIPK3, BST2, TBX2, ANGPT1, CHIC2, SOD2, NISCH, CYCS, PIR, LTBP1, TOX3, SPINK1, APOB, PITRM1, NID1, NPR3, HGF, TMEM158, MGAM

Down-regulated or lower (242):
ACSM3, ADGRG6, ADIRF, AGA, AK1, ALDH1A1, ALDH2, ANXA1, APOD, AQP3, ARG2, ARHGAP29, ARHGAP4, ARNT2, ASPH, ASS1, ATP1A2, ATP1B3, ATP2A3, AXL, BCAR3, C2CD5, CA2, CADPS2, CASP10,
CAV1, CCK, CD27, CD37, CD40, CD79A, CDC20, CH25H, CHGB, CHST15, CLDN3, CNPY3, CRABP1, CRYAB, CSGALNACT1, CTSZ, CXCL14, CYBA, CYTIP, DEGS1, DHCR24, DIPK1A, DMBT1, DNAJC12, E2F2,
ECHDC3, EEF1A2, EEF1D, EFNA1, EIF1AY, EIF4B, EIF5B, EPHX1, EPS8, ESR1, EXOSC4, FABP3, FADS3, FAM13A, FBXW7, FHL1, FKBP4, FRZB, FXR1, FXYD2, FXYD5, GAS6, GNG11, GNG7, GPER1,
GPRC5B, GPX4, GRB14, HAMP, HERPUD1, HIP1R, HMG20B, HOXC6, HSPA1A, HSPA2, HSPB1, HSPB3, HSPB8, HYI, IFRD2, IL17RB, INSR, IPO13, IRS1, ITGA3, ITPR3, ITPRID2, JCHAIN, JUND, KCNJ16,
KCNS3, LACTB2, LAMP5, LCN2, LDOC1, LEF1, LRRFIP1, LSM5, LTB, MAMLD1, MAOB, MAP1LC3B, MAPKAPK2, MAZ, MCAM, MDK, MET, MGLL, MGP, MKNK2, MMP7, MOXD1, MRPS2, MT1E, MT1F,
MT1G, MT1H, MT1HL1, MT1M, MT1X, MT2A, MUC2, MX1, MZB1, NEFH, NEFM, NELL2, NFATC3, NKX2-1, NMU, NPTX2, NRIP1, NT5E, NUDT9, NVL, OAT, OLA1, OLFM1, OSBPL10, OXA1L,
PAPSS2, PBLD, PCNA, PCSK1, PDCD4, PDE1A, PDLIM4, PFKL, PLAAT3, PLAAT4, PLEKHA5, PLLP, PLN, PMEPA1, PNKP, POU2AF1, PPARG, PPCS, PPDPF, PPP1R16B, PQBP1, PRDX2, PRKCSH, PROCR, PRUNE2,
PSD3, PTP4A3, PYCARD, RAMP1, RARRES2, RBP1, RETREG1, RGCC, RGS10, RNF167, RYR1, S100A10, SCAND1, SCG3, SCGB1D2, SCGB2A2, SCUBE2, SDC1, SEC62, SERPINE2, SFTPA2, SFTPB, SHMT1, SLAMF1, SLC25A1,
SLC34A2, SLC35F2, SLC38A1, SLC39A8, SLC7A8, SNAP25, SPINT2, SPOCK2, SPP1, ST6GAL1, ST6GALNAC2, STAG3, STMN2, SYNJ2BP, TCEAL2, TECR, TFPI2, TIAM1, TM7SF2, TMEM176A, TMEM176B, TMEM243, TMEM255A, TMT1A, TNFRSF17,
TNFSF13, TPD52, TSPAN1, TSPAN13, TSPYL2, TSPYL5, TST, TUBB2B, TXNIP, UCP2, UFM1, UGT8, UPP1, VSNL1, WFDC2, WIPI1, ZHX2
